Set: High-Throughput Rna Bladder Tissues GSE97239 1
Species: Homo sapiens
Database: Enrichr library RNAseq Automatic GEO Signatures Human
Study: GSE97239
Set type: genes differentially expressed between conditions of a GEO RNA-seq study

Up-regulated or higher (250):
MYH14, SACK1H, FEN1, WWC1, CAPG, PEBP1, H3C3, UHRF1, RTL8A, NME1, C19orf48P, TST, TSPO, AGRN, RP11-673C5.1, SPTBN2, LRRC8E, APEH, TMEM265, CTU1, HMGA1, YIPF2, GABRA3, YIF1A, COMTD1,
HSD17B10, BHLHE41, SLC2A6, CDC25A, DPP3, CBX2, PAFAH1B3, H2AX, ZNF593, TRIM25, MIF, HAGHL, ATP6AP1, SLC35A2, DHRS11, PUS1, BLOC1S4, DCTPP1, CAMK2N1, SPAG5, MAGEA6, IRAK1, SELENOH, ENDOG, RPIA,
TMEM79, AP1S1, SLC25A10, MYD88, PGAM5, B4GALNT4, BIRC5, DPH2, ACLY, PPP1R14B, TFPT, RECQL4, TMEM187, TMEM115, VAMP8, AL513122.2, ATP5MF, TADA3, SLC6A8, TIMM13, GSK3A, EFNA4, SLC6A6, CCNE1, STMN1,
TMEM54, AURKAIP1, RPS19BP1, PDF, TMEM147, SEMA7A, CAPS, TNK1, LSM4, MCM2, UBE2S, BCL2L12, GIPC1, MRPL57, DUXAP9, SCAND1, DDX54, ATP6V0E2, PYCR1, AMMECR1, ST14, PKMYT1, ZWINT, BCAP31, MT-ATP8,
MCM4, GRWD1, LMNB2, MSMO1, FASN, DYNC2I2, CAMSAP3, EMC6, HIP1R, ADCK2, RNF128, BEX3, H2AC14, CFL1, DGAT2, CRLS1, F8A3, GRHL2, CTC-435M10.3, ATP13A2, TTLL12, ATP6V1F, MYDGF, KRT8, RPUSD1,
AL589743.1, SCAMP3, S100A11, CDC20, MAL2, MOGS, SERINC2, LYPLA2, PODXL2, PGP, KRT20, ALDH18A1, CYB561, H3P6, ATP6V0B, NUP210, PSMB3, KIF18B, LSR, JOSD2, H3C14, KIF2C, MKI67, LAGE3, MIIP,
NHSL3, APOL2, ELOVL1, HES6, CDS1, DNAL4, GRIN2D, H3C8, SPINT1, NCAPD2, MANEAL, APRT, OAS3, KCNK5, H2AC12, PICK1, H1-0, H2BC3, H3C15, METTL13, BCL2L1, RAB25, STAP2, JPT1, SCNN1A,
CITED4, HDGF, MMP15, TMEM132A, B3GNT3, SLC44A4, STXBP2, PES1, NHERF1, C1orf122, NUDT8, H2BC11, CLDN7, PSMD3, CDC6, SYNE4, SHMT2, CRB3, YDJC, IGSF8, ISG15, TMEM97, SIRT7, MIEN1, RARRES1,
VGLL1, SNRPB, NCLN, COPZ1, RCC2, DUS1L, COX6A1, EIF6, UPK3B, MAGEA3, NR2F6, PSMD2, RCC1, MRPS12, STRA13, CBLC, JTB, MRPL12, SYNGR2, IGFBP3, KPNA2, IQANK1, LPCAT1, PRSS8, INO80B-WBP1,
E2F1, EPOP, BID, CHTF18, PGRMC1, KIF3C, ZNHIT2, POC1A, RP11-2C24.9, DNPH1, SLC27A4, TOMM40, TMEM201, TOP2A, SLC25A1, SLC25A39, MYO5B, SPC24, CDCA5, SEPHS2, SLC39A7, KLF5, ZBED10P, SOWAHB, DHCR7

Down-regulated or lower (250):
IRAG1, AC013264.1, TPST1, ZNF626, PRELP, EPHA3, OLFML3, PDE1C, CACHD1, ROR1, EEF1AKMT1, DYNC2H1, TNXB, SORBS1, SFRP1, DUSP1, FASTKD1, PDE5A, EYA1, UTRN, HYCC1, DCLK1, PDE4D, EGR1, MFAP4,
SVEP1, BBS9, FAT2, ARHGAP10, PREX2, AKT3, NCAM1, DPY19L2, FHL1, AKAP7, ADAMTS19, FANCL, TTBK2, CFD, PPP1R12B, SLIT2, CACNA2D1, NIPSNAP2, SCARA5, PTGS2, ANKS1B, TUB, RGS5, ENPP7P4, CEP85L,
ID2, PLA2G4A, RAB23, MINDY3, PMP22, DMD, CFH, SLC9A9, ME1, LYNX1, FREM1, PRICKLE2, SYNPO2, CTD-2547E10.6, EBF1, HSPB6, CD34, KATNAL1, COL4A5, LMBRD1, CLEC3B, SMOC2, COL14A1, HAND2, CAP2,
RP11-206L10.8, ELF2, ZDHHC21, LDB2, RP11-497H16.5, LRRN4CL, DOCK11, C7, SHROOM1, GRB10, IGFBP6, SPATA6, SLC43A1, AC013461.1, CARF, PAMR1, AASS, GHR, CGNL1, BOC, PRDM6, APLF, F10, ZNF292, COL4A6,
MATN2, RBPMS, ZFP36, A2M, C1QTNF7, CHRDL1, IL33, SOBP, PI16, RP5-877J2.1, CCDC102B, FAM135A, FXYD6, MAP1B, REPS1, SRPX, NTN1, PTPRD, RGS2, SMARCA5, ZCCHC4, RHBDD1, STON1, NFIA, KIAA1586,
SERPINA3, EXOSC1, KLHDC1, KLF2, PHKB, CKB, FGL2, CYGB, PARM1, BTBD10, PELI2, CLK1, CDKAL1, PGM5, LYPLAL1, ITGA7, TDRD3, CREB5, TNIK, ATF3, RIMS1, SLC8A1, L3MBTL4, PDE7B, LPAR1,
NR4A1, TENT5A, DCUN1D4, CATSPERT, DTNA, ADGRB3, PRELID2, PLEKHH2, DUSP2, DIXDC1, SORBS2, METTL24, NFASC, TLCD4, NR4A2, ASB2, IL1RAPL1, HPSE2, WDR41, IQGAP2, FAM120B, TGFB3, APBB1, ITGA8, ZNF483,
AQP1, ANKRD36C, AC004076.9, TCEA3, CX3CL1, RCAN2, MEF2C, ADGRL3, AOX1, ADCY5, MICU3, SIK1, KANK1, PID1, MCC, DPY19L1P2, TBC1D19, ACTG2, PRKCB, ADAM33, MORN2, TPSAB1, MYOCD, RASA2, KLHL24,
MYH11, EIF4E3, ITGA1, NR2F1, ZNF208, RPS6KC1, LMOD1, PDE3B, FAXDC2, DENND2A, ANKAR, TRAF5, OXCT1, DPYD, ITIH5, SENP6, NBEA, RAVER2, SPARCL1, SWT1, ARHGAP6, CHRM2, PHYHIP, PLCB4, SYNM,
NTRK2, NEK1, IGFBP2, RGS1, SLIT3, CNN1, RP11-403I13.4, CFL2, SYTL3, IGSF10, SMAD5, PRUNE2, PRKG1, LIFR, PLEKHM3, PARD3B, SPEG, COL21A1, AFF3, COL19A1, SHH, CAVIN2, ADH1B, AMY2B, PTGS1
